# coralyne

Organism: Homo sapiens
Source: DSigDB
Evidence: expression signature from Connectivity Map microarrays

Down in MCF7 cells (3):
- GNL3L (G protein nucleolar 3 like)
- PTPRO (protein tyrosine phosphatase receptor type O)
- ZNF652 (zinc finger protein 652)
